# Ketoconazole-25 mg/kg in Corn Oil-Rat-Liver-0.25d

Organism: Rattus norvegicus
Source: Enrichr library DrugMatrix
Set type: genes differentially expressed in rat or human cells and tissues after a compound
Resource: https://ntp.niehs.nih.gov/drugmatrix/

Up-regulated or higher (314):
Erlin1, Macroh2a1, Phlda3, Abca8a, Col18a1, Gstm1, Mrpl17, Tat, Wdr12, Hsd17b2, Glyatl2, Gtf2b, Ndufs7, Thada, Nherf1, Slc40a1, Cyp3a18, Slc37a4, Plec, Rps3a, Sult1e1, Polr2i, Cyp3a23-3a1, Mtarc2, Ubl4a,
Fads1, Slc3a2, Slc25a10, Gys2, Gpm6a, Cox18, Lamtor4, Ifit2, Grhpr, Apoa1, LOC100125365, RGD1561181, Psmg1, Psph, Psmb9, Atp6v0e2, Rps11, Trim28, Itih3, Shb, Anpep, Naxd, Trappc6a, Gar1, Cib1,
Smad5, Asns, Btf3, Pfdn1, Vps51, Tob2, Fads2, Rapgef4, Ppp2r1b, Ctss, Gck, Selenow, RGD1563521, Cyp1a2, Slco1a1, Atp5po, Cops4, Pgrmc1, Pkdcc, Bola1, Erp29, Degs1, Dpp4, Asgr2, Rdh11,
Cox5a, Hsd3b7, Tmed9, Grn, Mrps35, Atp5pb, Pbld1, Abcb11, Nedd4, Clk4, Tsku, Lsr, Ephx1, Slc2a2, Prodh2, Slc22a1, Psmb3, Adamtsl4, Gamt, Vdac2, Lsm5, Nr0b2, Aif1, Tpsb2, Pgam1,
Slc25a33, Hpn, Bzw1, Scamp4, Psmc4, Fcna, Cox7b, Gabarap, Csrp1, Rpl29, Pttg1ip, Nupr1, Ang, Ctsl, Fabp7, Pmvk, Psmb7, Dhrs3, Rpl12, Idi1, Zfp189, Raly, Herpud1, Bsg, Ctsc,
Hexa, C1qa, Igfbp2, Psat1, Abcc2, Cyp2e1, Zfp354a, Rpl23, Rpl32, Psmd4, Cpn1, Kat2b, Plekha1, Serpina3c, Atp5mc2, Osbpl9, Nit2, Slc10a1, Canx, Peli1, Mbl1, Nob1, Avpr1a, Wbp2, Ccl6,
Dazap1, Vps29, Sar1b, Sec11a, Hand1, Gjb1, Acadl, Prdx1, Abhd2, Psme1, Gnpnat1, Hmgcr, Alas1, Proc, Clec4f, Nit1, Pxmp4, Dhrs1, Stard10, Apoe, Polg2, Slc27a2, Rnf139, Kmt2b, Pdlim1,
Stbd1, Gadd45a, Lamtor1, Klf9, Akr7a3, Cyp2c6, Mrps24, C1qb, Dctpp1, Npc2, Sephs2, Snrnp25, Enpp2, Cyp7a1, Mtarc1, Manf, Dio1, S100a9, Klkb1, Ak3, Rps19, Eif2s2, Cd14, Dpys, Psma6,
Urah, Sdf2l1, RGD1564906, Hmox1, Cdh17, Klf15, Tmem14c, Cyp17a1, Mmgt2, Cib2, Dcxr, Sult2a1, Akr1d1, Lrpprc, Rpl10, Retsat, Tyrobp, Cldn3, Akr1c14, C1qbp, Naxe, Ndufb8, Eif2s1, Ca3, Ebp,
Ugt2b15, Mrps7, P4hb, Cavin3, Srd5a1, Hacl1, Hspb8, Cyp2c22, Sod1, Wdfy1, Srm, Tmem126a, Slpi, Srsf5, Ptgis, Eif4ebp1, Ppp1cc, Rpl10a, Dnajb9, Insig2, Hprt1, Psmc5, Mpc1, Ninj1, Cyb5a,
Araf, Il6r, RGD1565157, C9, Atp5f1d, Mpnd, Plg, Ca5a, Use1, Adtrp, Dohh, Pemt, Alad, Lyve1, Bri3, Fmo5, Spp2, Rps10, UGT1A6, Rraga, Amacr, Eif4e2, Adh1c, Nipsnap1, Ap2m1,
F5, Psma4, Mgat4b, Marchf6, Psmc2, Dgat2, Lrpap1, Slc22a7, Ppif, C1qc, RGD1565889, Shmt2, Lars1, Wfdc2, Cars1, Immt, Cuta, Cox19, Farsb, Gsta2, Nsun2, Ces1c, Xylb, Npm1, Rack1,
Acox1, Tpt1, Tmbim6, Psmd3, Ndufb10, Msmo1, Gars1, Cela1, Hmgn1, Micos10, Kcnt1, SULT1C1, Rps15, Clic2

Down-regulated or lower (286):
Aadat, Acaa2, Acadm, Acadvl, Acat1, Acly, Acox2, Acp2, Adhfe1, Adi1, Adora3, Adss2, Auh, Agxt2, Aifm1, Akr1a1, Alas2, Alb, Aldh3a2, Aldh6a1, Amfr, Anapc11, Ankrd13c, Ankrd46, Apcs,
Apoa2, Apoa5, Apoc1, Arhgef19, As3mt, Atp5f1a, Atp5f1c, Atp5mc3, Atp5mf, Baat, Banf1, Bcap31, Bckdhb, Bmp1, Bpnt1, C13h1orf115, C1galt1c1, C1h19orf12, C2, C3, Capn15, Carhsp1, Cd302, Cd74, Cdc42,
Cdc50a, Cdh1, Cdo1, Cept1, Cfi, Chmp5, Chpt1, Chst10, Churc1, Cideb, Cisd1, Clp1, Clpx, Clta, Cmbl, Cmpk1, Coa5, Commd5, Comt, Cops9, Cpb2, Cpeb4, Cpt1a, Cth, Ctsf,
Ctsh, Cxcl12, Cxxc5, Cycs, Cyp8b1, Dapk1, Ddc, Decr1, Depp1, Dexi, Dlc1, Dnpep, Dstn, Dusp2, Dync1i2, Ece1, Echdc2, Eef1b2, Ei24, Eif5, Enpep, Enpp3, Ephx2, Etfb, Ethe1,
Faap24, Fabp1, Fahd1, Fam162a, Fbp1, Fbxo9, Fetub, Fmo1, Fth1, Fyttd1, G0s2, G6pc1, Gbe1, Gc, Gckr, Glod5, Glul, Gnb1, Gnmt, Gpr21, Gspt1, Gsta3, Gstt3, Gtf2h2, Hadh,
Hadhb, Hao2, Hhex, Hibadh, Hmga2, Hnrnpk, Hrg, Hsd17b10, HSD3B, Hspa5, Hspa8, Hspe1, Ibsp, Icam1, Id2, Id3, Ier2, Inhbe, Irf2bpl, Isca2, Itih4, Kank1, Khk, Pnp, Kynu,
Lamtor2, Ldha, Ldhal1, Lipc, Lman1, LOC120101643, LOC120102456, LOC679725, LOC685548, Ltbp4, Lyplal1, Map2k5, Marf1, Mat1a, Mgat3, Mgmt, Mgst1, Mif, Mmp2, Mrps33, Mtx2, Mxd4, Ndufa5, Ndufs2, Ndufv2,
Nfe2l2, Nipsnap3a, Nlgn2, Nme3, Nnt, Nr1h3, Nrep, Nt5e, Nudt7, Oaf, Orm1, Os9, Osgin1, Otc, Pabir1, Pacc1, Pah, Park7, Pcbp1, Pcca, Pccb, Pdia3, Pecr, Perp, Pgrmc2,
Pigr, Pitpnb, Pld2, Pmpca, Pnrc1, Pold4, Polr2f, Pon2, Popdc2, Ppa1, Ppp1r3c, Ppp2cb, Ppp4r3a, Prdx4, Prelid1, Prodh1, Prph, Psmb4, Pts, Pxmp2, Pyroxd2, Rab17, Rab29, Rarres2, Rbks,
Rida, Rnase4, Rnf130, Rpl6, RT1-Da, Scn4a, Scp2, Sdhb, Sdhd, Selenof, Selenoh, Selenop, Serpina10, Serpina3m, Serpina3n, Serpind1, Sert1, Sigmar1, Slc16a1, Slc19a2, Slc22a18, Slc25a25, Slc25a30, Slc38a4, Smim14,
Snw1, Sorbs1, Spcs3, Sqor, Ssna1, Stac3, Stard7, Sult1a1, Sumo3, Sypl1, Tacr1, Tbca, Tgoln2, Tm4sf4, Tm9sf1, Tm9sf2, Tmem150a, Tmem176a, Tmem50a, Tsc2, Tsc22d1, Tspan12, Tspan31, Txn1, Txnip,
Ube2l3, Uqcrc2, Uqcrh, Vdac3, Vegfa, Vmp1, Vtn, Wdr83os, Ybx3, Zfhx4, Zfp36l1
